# 3d IMI

Organism: Rattus norvegicus
Source: Enrichr library TG GATES 2020
Set type: genes differentially expressed in rat or human cells and tissues after a compound
Resource: https://toxico.nibiohn.go.jp/english/

Genes (73):
Mmd2, Ugt2b1, Mlc1, Apbb3, Pip4p2, App, Acsf2, Elovl5, Tnfrsf9, Cks2, Tubb5, Prc1, Ano7, Wfdc2, Tbc1d9, Por, Rb1, Lgsn, Abcc3, Uba7, Cdkn3, Rdx, Meox2, Cers6, Spc24,
Fabp5, Gbp7, Nuf2, Slco1a4, Oaf, Cyp3a23-3a1, Vav2, Apoa4, Ccnb1, Ccnb2, Topbp1, Xiap, Dtx4, Ripply1, Aldh1a1, Aldh1l2, Ctf1, Cmtm6, Stbd1, Cdca2, Cyp3a9, Esm1, Itga1, Dlgap1, Pclaf,
Ephx1, Ect2, Smc2, Lcmt1, Cyfip2, Gna14, Tbc1d31, Clic2, Adora2b, Gstm3, Cadm1, Cyp1a1, Cdca8, Hmmr, Adh1c, Inmt, Slc43a1, Hamp, Arhgap11a, RT1-CE5, Rhof, LOC102554026, Gstt3
